homochlorcyclizine-5998
Homo sapiens, Enrichr library Old CMAP

Set type: genes differentially expressed after treatment with a drug or compound
Resource: http://www.broadinstitute.org/cmap/

Up-regulated or higher (100):
DUSP4, RNF39, OSBPL10, FLOT1, HRH3, TNFRSF11B, HAMP, CAMK2A, AMPH, CHRNA3, RPL10, BAIAP3, ANXA1, GPR161, PDHA2, RHOQ, PSAT1, PIK3IP1, EGR3, RELB, RARRES2, AK1, LY86, CCDC70, TPPP3,
FHL1, KLHL1, IDUA, STX5, NTRK2, PGAP1, BGN, EPHA2, JRK, FADS3, SPRY4, PHLDA1, MAFF, RASA3, PRKAG2, HSPA6, MT1E, ADRA1A, ISG20, MICAL1, TRIL, ENTREP1, PPP1R14D, CFHR5, ICAM1,
PALM, TRAF3IP3, C8A, SLC7A11, HLA-DPA1, SEMA6A, CDK14, SHOX2, SRD5A2, KRIT1, AHI1, ARHGEF17, TRIM2, FBLN1, MOCS1, CPQ, USB1, CRTAC1, EGR1, CGA, LOC92249, OCLM, WLS, PCDH12, EMP1,
GEM, CACNA1G, ATXN1, CEACAM5, TNFAIP3, QPCT, FYN, DOCK10, CD58, TENM1, KIAA1549L, DNASE1L2, LBX1, CACNB4, KLHL24, TRD, CRMP1, THBD, ZXDB, RFX2, EHBP1L1, ABCB6, MTRF1L, EMID1, PDE4DIP

Down-regulated or lower (100):
- MARCHF3
- ACOX3 (acyl-CoA oxidase 3, pristanoyl)
- ADGRG2 (adhesion G protein-coupled receptor G2)
- AMT (aminomethyltransferase)
- ARHGEF10L (Rho guanine nucleotide exchange factor 10 like)
- ATG16L1 (autophagy related 16 like 1)
- BCORL1 (BCL6 corepressor like 1)
- C5AR2 (complement C5a receptor 2)
- CABYR (calcium binding tyrosine phosphorylation regulated)
- CAMKMT (calmodulin-lysine N-methyltransferase)
- CASD1 (CAS1 domain sialic acid O acetyltransferase 1)
- CCDC15 (coiled-coil domain containing 15)
- CCDC85C (coiled-coil domain containing 85C)
- CD82 (CD82 molecule)
- CDON (cell adhesion associated, oncogene regulated)
- CFD (complement factor D)
- CHKB (choline kinase beta)
- CHRM3 (cholinergic receptor muscarinic 3)
- CHST8 (carbohydrate sulfotransferase 8)
- CINP (cyclin dependent kinase 2 interacting protein)
- CRYBG3 (crystallin beta-gamma domain containing 3)
- CUL9 (cullin 9)
- DEAF1 (DEAF1 transcription factor)
- DNA2 (DNA replication helicase/nuclease 2)
- DNAJC17 (DnaJ heat shock protein family (Hsp40) member C17)
- DNMT3A (DNA methyltransferase 3 alpha)
- EEF2KMT (eukaryotic elongation factor 2 lysine methyltransferase)
- EFNA3 (ephrin A3)
- EGLN3 (egl-9 family hypoxia inducible factor 3)
- ETAA1 (ETAA1 activator of ATR kinase)
- EVPL (envoplakin)
- EYA2 (EYA transcriptional coactivator and phosphatase 2)
- FAAP24 (FA core complex associated protein 24)
- FAM86C1P (family with sequence similarity 86 member C1, pseudogene)
- FANCL (FA complementation group L)
- FRK (fyn related Src family tyrosine kinase)
- GABRA2 (gamma-aminobutyric acid type A receptor subunit alpha2)
- GALNT14 (polypeptide N-acetylgalactosaminyltransferase 14)
- GDAP1 (ganglioside induced differentiation associated protein 1)
- GLI3 (GLI family zinc finger 3)
- GMPR (guanosine monophosphate reductase)
- GPATCH2L (G-patch domain containing 2 like)
- GRTP1 (growth hormone regulated TBC protein 1)
- H4C6 (H4 clustered histone 6)
- HOXA4 (homeobox A4)
- HOXD11 (homeobox D11)
- IFI6 (interferon alpha inducible protein 6)
- IFIT5 (interferon induced protein with tetratricopeptide repeats 5)
- IFT70A (intraflagellar transport 70A)
- IFT81 (intraflagellar transport 81)
- IMPA1 (inositol monophosphatase 1)
- INO80D (INO80 complex subunit D)
- ITPKB (inositol-trisphosphate 3-kinase B)
- KANSL1L (KAT8 regulatory NSL complex subunit 1 like)
- KRT8P12 (keratin 8 pseudogene 12)
- L2HGDH (L-2-hydroxyglutarate dehydrogenase)
- LOC729991
- LRRC20 (leucine rich repeat containing 20)
- MAFB (MAF bZIP transcription factor B)
- MAN2C1 (mannosidase alpha class 2C member 1)
- MAST3 (microtubule associated serine/threonine kinase 3)
- MBTPS2 (membrane bound transcription factor peptidase, site 2)
- METTL1 (methyltransferase 1, tRNA methylguanosine)
- MFAP2 (microfibril associated protein 2)
- MLYCD (malonyl-CoA decarboxylase)
- MSANTD2 (Myb/SANT DNA binding domain containing 2)
- NES (nestin)
- NME6 (NME/NM23 nucleoside diphosphate kinase 6)
- OGFRL1 (opioid growth factor receptor like 1)
- PGBD5 (piggyBac transposable element derived 5)
- PITX2 (paired like homeodomain 2)
- PLCB3 (phospholipase C beta 3)
- POLD1 (DNA polymerase delta 1, catalytic subunit)
- POLR1HASP (POLR1H antisense, pseudogene)
- POMT2 (protein O-mannosyltransferase 2)
- RPS6KB2 (ribosomal protein S6 kinase B2)
- RRP9 (ribosomal RNA processing 9, U3 small nucleolar RNA binding protein)
- SCAI (suppressor of cancer cell invasion)
- SIRAL2 (SIR2 antiphage like 2)
- SLC68A1 (solute carrier family 68 member 1)
- SMU1 (SMU1 DNA replication regulator and spliceosomal factor)
- SNAI2 (snail family transcriptional repressor 2)
- SPRY2 (sprouty RTK signaling antagonist 2)
- STARD13 (StAR related lipid transfer domain containing 13)
- SULT2B1 (sulfotransferase family 2B member 1)
- SUN2 (Sad1 and UNC84 domain containing 2)
- TMEM209 (transmembrane protein 209)
- TPST2 (tyrosylprotein sulfotransferase 2)
- TRPV1 (transient receptor potential cation channel subfamily V member 1)
- VPS33A (VPS33A core subunit of CORVET and HOPS complexes)
- WDR7 (WD repeat domain 7)
- WDR76 (WD repeat domain 76)
- XK (X-linked Kx blood group antigen, Kell and VPS13A binding protein)
- XPNPEP3 (X-prolyl aminopeptidase 3)
- ZDHHC13 (zDHHC palmitoyltransferase 13)
- ZNF141 (zinc finger protein 141)
- ZNF189 (zinc finger protein 189)
- ZNF35 (zinc finger protein 35)
- ZNF623 (zinc finger protein 623)
- ZNF665 (zinc finger protein 665)
